GSE166944_0_v_2_eif4b_mouse
Mus musculus (genes given as human orthologs), Harmonizome dataset RummaGEO Gene Perturbation Signatures

ko pbs tisssue lung strain c57bl/6 wsn uninfected 48 hours eif4b cko age 8weeks vs ko wsn tisssue lung strain c57bl/6 infected 48 hours eif4b cko age 8weeks (RummaGEO, )

Study: GSE166944
Link: https://rummageo.com/term-search?q=GSE166944
Set type: gene perturbation
Association: gene-gene perturbation associations by differential expression of genes across RNA-seq samples from NCBI GEO
Measurement: gene expression by RNA-seq

Increased expression (963):
AARS1, AATF, ABHD16A, ABL2, ABRACL, ABT1, ACKR3, ACOD1, ADAMTS1, ADAMTS3, ADAMTS4, ADAMTS6, ADAP2, ADAR, ADM, ADORA2A, ADRA1B, ADRM1, AEN, AFG3L2, AIDA, AIF1, ALDH18A1, ALDH1A3, ALDH1B1,
ALG5, ALKBH3, ALPL, AMBRA1, AMN, ANKFY1, ANKLE2, ANKRD1, ANTKMT, AOPEP, APH1A, APIP, APOL6, ARC, AREG, AREL1, ARF4, ARF6, ARFGAP1, ARHGAP22, ARHGDIA, ARL14, ARL6IP4, ARLN, ARSI,
ASAP3, ASB13, ASB4, ASCC3, ASS1, ATF3, ATF4, ATF6, ATP5MC3, ATP5ME, AUP1, AURKAIP1, AVPI1, AXIN1, AXL, AZIN2, B3GNT3, B4GALT1, BABAM1, BACC1, BASP1, BCL11B, BHLHA15, BIRC2, BLOC1S4,
BLOC1S6, BMPER, BRD2, BTBD17, BTBD19, C11orf91, C11orf96, C11orf98, C18orf54, C19orf25, C19orf33, C1orf53, C1QA, C1QB, C1QC, C3AR1, CA13, CACNA1D, CAMK2D, CANT1, CARS1, CASP7, CASP8, CBX4, CCAR2,
CCDC122, CCDC25, CCDC86, CCDC87, CCDC9, CCDC9B, CCHCR1, CCL2, CCL20, CCL5, CCN1, CCN5, CCNE1, CCR7, CCRL2, CD27, CD274, CD276, CD40, CD63, CDCA4, CDCP1, CDH8, CDK5RAP3, CDKN2B,
CFB, CGAS, CH25H, CHAF1B, CHCHD4, CHL1, CHMP4B, CHMP6, CHPF2, CHSY3, CHTOP, CHURC1, CLCN7, CLMP, CLPTM1L, CLTB, CLU, CMKLR1, CMPK2, CNDP2, CNGB3, COCH, COL18A1, COL1A1, COL3A1,
COL4A1, COL4A2, COL9A2, COL9A3, COLEC11, COPB2, COPS5, COPS6, CORO2A, COX15, COX17, COX18, COX5B, COX8A, CP, CRB3, CREB3, CREB3L1, CREB5, CRYBG1, CSF3, CSRP1, CSTB, CTPS1, CTSC,
CUTC, CXCL13, CXCL14, CXCL16, CYCS, CYTH1, DACT1, DAXX, DAZAP1, DBN1, DCAF15, DCP2, DDA1, DDIT3, DDR1, DDX19B, DDX39B, DDX4, DDX47, DDX49, DDX54, DEK, DHX34, DHX58, DIPK1C,
DLX1, DNAJB11, DNAJC17, DOK1, DOT1L, DPP3, DRAP1, DRD4, DTNBP1, DTX2, DTX3L, DUSP2, DUSP28, EGF, EGFL7, EGR1, EGR2, EIF2AK2, EIF2B2, EIF2S2, EIF4A1, EIF4A3, EIF4H, EIF5A, EIF6,
ELF1, EME2, EMILIN1, EML2, EN2, ENC1, ENTHD1, EPCAM, EPHA2, EPSTI1, ERCC8, ERF, ERLEC1, ESYT1, ETNK1, ETV3, EWSR1, EXOSC2, EXOSC9, F11R, FA2H, FAF2, FAM241A, FAP, FBL,
FBN1, FBXO7, FBXW11, FCGR1A, FCRLB, FEN1, FFAR2, FGF23, FGL2, FICD, FKBP8, FNDC8, FOLH1, FOSL1, FOXC1, FOXH1, FPGS, FRRS1L, FSTL3, FUS, FUT4, FXYD1, FYRD1, G3BP2, GAB2,
GABBR1, GADD45B, GADD45G, GALNT1, GARIN2, GARIN4, GARS1, GCH1, GET4, GJB4, GLA, GLP2R, GMPPB, GNA13, GNG12, GNL2, GNS, GPR107, GPR142, GPR161, GPR50, GRK1, GRN, GRPEL1, GRWD1,
GTF2F1, GTPBP3, GYPC, H3-3B, HACL2, HAGHL, HAP1, HARS1, HAUS7, HBEGF, HCAR2, HDAC1, HDAC6, HELZ2, HERC6, HESX1, HGH1, HIF1A, HINT1, HIVEP3, HK2, HMGA1, HMGCR, HMOX2, HNF4A,
HNRNPA0, HNRNPD, HNRNPDL, HNRNPK, HPX, HS6ST1, HSPA5, HSPB7, HTR7, HTRA2, HYPK, IAPP, ICAM1, ICAM5, IER5L, IFFO2, IFI35, IFIH1, IFIT2, IFNAR2, IFNB1, IGF2BP1, IGSF8, IKZF4, IL13,
IL15, IL15RA, IL18BP, IL19, IL1A, IL1R1, IL1RN, IL21R, IL2RA, ILRUN, INO80C, INPP1, IRAK2, IRF1, IRF7, ISCA2, ISG15, ISG20, ITGA3, ITGA5, ITGA7, ITPA, ITPKC, JAKMIP1, JPT1,
KATNB1, KCNE4, KCNN4, KCTD5, KEAP1, KHDRBS1, KIN, KLHDC8A, KLRK1, KRT16, KRT18, KRT7, KRT8, LACC1, LAMTOR5, LARP1, LCN12, LDLR, LEMD2, LETM1, LGALS3BP, LGALS8, LGALS9, LGMN, LHX2,
LIF, LOC390937, LOXL1, LOXL4, LPIN3, LPXN, LRRC32, LRRC4, LRRC59, LSM1, LSM4, LY6E, LY6H, LY86, LYPD3, LZTS2, MACROH2A1, MAD2L2, MAFB, MAFK, MAGOHB, MAJIN, MANBAL, MANF, MAP2K1,
MAPK1IP1L, MARCHF5, MARS1, MEA1, MED15, MED26, METTL22, MFSD12, MGAT2, MICALL2, MICU2, MIF, MISP, MITD1, MLKL, MMP14, MOCS2, MOCS3, MOK, MOV10, MPG, MPHOSPH6, MPV17L2, MRPL17, MRPL2,
MRPL27, MRPL3, MRPL46, MRPL52, MRPL57, MRPL9, MRPS11, MRPS14, MRPS16, MRPS18B, MRPS18C, MRPS34, MSR1, MST1R, MTHFD2, MTHFR, MTMR11, MUC4, MX1, MYBPH, MYOM1, NAA20, NAA25, NAB2, NAMPT,
NARS1, NAV3, NCDN, NCOA7, NCSTN, NDFIP2, NDST2, NDUFA2, NDUFA8, NDUFB6, NDUFB9, NDUFS3, NDUFV1, NECAP2, NECTIN2, NECTIN4, NEK2, NFASC, NFATC4, NFXL1, NGDN, NHP2, NINJ1, NINJ2, NIP7,
NKX3-1, NLGN2, NLRC3, NMD3, NME8, NMI, NMT1, NNMT, NOP2, NOP56, NOSIP, NOXO1, NPS, NPY, NR2C2AP, NRIP3, NSG2, NSMAF, NTMT1, NUBP1, NUBP2, NUMBL, NUP50, NUP62, NUS1,
NUTM1, NXT1, OAF, OAS3, OBSL1, OCSTAMP, ODC1, OGFOD2, OGFR, OMP, OR2I1, OS9, OVOL1, P2RY2, P4HA3, PACSIN1, PADI6, PARP10, PARP12, PARP14, PARP3, PARP9, PCBP1, PCDHGC4, PCGF5,
PCSK5, PDCD5, PDCD7, PDE7B, PDZK1, PEBP4, PELI1, PEX11G, PEX16, PFDN6, PFKFB3, PFKP, PGAM5, PGAP2, PGF, PGGHG, PGM3, PHAX, PHC2, PHF13, PHLDA1, PI15, PIK3AP1, PIN1, PIN4,
PIP4P1, PIP5K1A, PISD, PKIG, PKP3, PLA1A, PLAT, PLAU, PLEKHA7, PLEKHM2, PLEKHN1, PLIN2, PLOD3, PMEPA1, PNO1, PNP, PNPT1, POLR2L, POP7, PORCN, POU3F1, PPA1, PPAN, PPIB, PPM1J,
PPP1R14B, PPP1R15A, PPP3CB, PPP3CC, PRELID3B, PRM1, PRMT1, PRMT2IP, PRMT6, PROCR, PRPF31, PRPF38A, PRR5, PSAT1, PSMA1, PSMA2, PSMA3, PSMA4, PSMA5, PSMA6, PSMB10, PSMB4, PSMB6, PSMB7, PSMB8,
PSMC1, PSMC2, PSMC4, PSMC5, PSMD11, PSMD12, PSMD14, PSMD2, PSMD3, PSMD4, PSME1, PSME2, PSMG4, PTBP1, PTGER4, PTGES, PTPA, PTX3, PUS1, PYCR2, PYM1, QNG1, QPCTL, QTRT1, RAB11FIP5,
RAB15, RAB20, RAB5C, RAB7B, RABEPK, RABGGTB, RAD18, RAD23B, RANBP3, RARRES2, RARS2, RASA4, RASL10B, RASSF1, RBCK1, RBIS, RBM17, RBM8A, RBMX2, RCAN1, RCC1L, RGS1, RGS16, RHCG, RHEB,
RHOB, RHOC, RHOH, RIGI, RIN1, RNASEH1, RNASET2, RND3, RNF114, RNF126, RNF135, RNF139, RNF19B, RNF213, RNF220, RNF225, RNF31, RNF4, RNH1, RNPS1, RPL11, RPL22L1, RPL28, RPL36, RPL36A,
RPL36AL, RPLP1, RPS16, RPS18, RPS2, RPS20, RPS29, RRAD, RRBP1, RRP12, RRP36, RRP7A, RRP9, RSAD2, RTCA, RTF2, RTN4, RTN4RL2, RTP4, RUNX3, S100A10, SAA4, SAMD9L, SAMM50, SAR1A,
SARS2, SART1, SCFD1, SCGN, SCIMP, SDC3, SDHAF1, SDHD, SEC11A, SEC13, SEC22B, SEC61A1, SEC61B, SELENOS, SEMA4C, SERHL2, SERTAD1, SETDB2, SF3A2, SFRP1, SH3PXD2B, SHB, SHFL, SHISA5, SIGLEC1,
SLAMF7, SLC12A4, SLC13A3, SLC15A3, SLC16A1, SLC20A2, SLC25A22, SLC25A25, SLC25A3, SLC29A3, SLC35B1, SLC37A2, SLC39A14, SLC39A7, SLC3A2, SLC40A1, SLC45A3, SLC7A1, SLC7A8, SLC9A1, SLC9A8, SLX9, SMDT1, SMIM45, SMOX,
SNRNP35, SNRPB, SNRPD2, SNRPD3, SNRPG, SNX17, SNX2, SOCS1, SOD2, SP100, SPG21, SPIN4, SPINDOC, SPINT3, SPPL2A, SPRED3, SPRYD7, SPSB4, SPTY2D1, SRA1, SRM, SRSF3, SSBP1, SSR4, ST14,
ST7, STARD3, STAT2, STK38L, STOML1, STXBP3, SUSD6, SVBP, SYCE1L, SYNDIG1, SYT12, SZRD1, TACSTD2, TAP1, TAP2, TAPBP, TAPBPL, TAS2R60, TBC1D1, TBC1D13, TBCB, TBCD, TBK1, TBL3, TCERG1,
TCHP, TCIRG1, TDRD7, TENT2, TENT4A, TESK1, TFIP11, TGIF1, THOC3, TICAM1, TIFA, TIMELESS, TIMM13, TIMM8A, TIMP1, TINAGL1, TIPE3, TLK2, TLR3, TLR9, TM4SF19, TMBIM4, TMBIM6, TMCO4, TMED10,
TMED5, TMED9, TMEM106A, TMEM11, TMEM125, TMEM128, TMEM160, TMEM171, TMEM219, TMEM222, TMEM37, TMEM67, TMEM86A, TMEM9, TNC, TNFAIP3, TNFAIP6, TNFRSF11A, TNFRSF12A, TNFRSF9, TNIP3, TNP2, TOMM20, TOMM40, TOR1AIP1,
TOR1AIP2, TOR3A, TP53I11, TPM3, TRA2B, TRAF2, TRAF3IP2, TRAFD1, TREX1, TRH, TRIB1, TRIM15, TRIM21, TRIM25, TRIM26, TRIP6, TRMT6, TRMT61A, TRPC5, TSEN34, TSKU, TSR3, TSSC4, TTC39B, TTLL2,
TUBB3, TUBB6, TUBGCP2, TUSC1, TUT4, TXN, TXNL1, U2AF1, U2AF2, UBA1, UBA7, UBE2G2, UBE2J2, UBE2L6, UBE2M, UBE2V1, UFC1, USB1, USP18, USP25, USP35, USP42, UTP4, UVRAG, VARS1,
VCPIP1, VDAC2, VPS25, VPS37B, VTA1, WDR4, WDR43, WDR74, WHAMM, WHR1, WNT10A, XAF1, XDH, XRN2, YARS1, YIPF5, YKT6, YRDC, ZBTB21, ZC3H12A, ZC3H6, ZC3HAV1, ZCCHC2, ZDHHC12, ZDHHC5,
ZFAND2A, ZFP90, ZMYND15, ZNF513, ZNF536, ZNF593, ZNF622, ZNF787, ZNF800, ZNFX1, ZSWIM8, ZUP1, ZWINT

Decreased expression (445):
ZFR LDAH FERRY3 ATRX CYP2S1 WDR48 SLC23A2 MAP3K2 NLK PTGDR RAD52 HERPUD1 GPR155 INTS8 ZNF451 FMO3 POC1B TMEM139 GNG5 YAF2 PGAP1 LMAN2L BRWD1 PRDM2 PRODH
KCNE2 HOOK3 KCNN3 RNF20 TNKS2 PIERCE2 RAD21 POT1 ADGRE5 BCORL1 UEVLD FSCN2 CRACD FAM117A ZNF667 C17orf58 KIAA0586 PCBP2 PSIP1 RNASEH2C SLC48A1 ZNF329 HSPA2 MIP PRSS8
PLEKHD1 TSPAN8 HIP1 OSBPL6 SCAPER TLN2 ENTPD5 ARHGEF12 CYP2F1 SLC36A4 SNX14 FEV ANO3 PRXL2C METTL4 SYTL5 USP21 PAFAH2 SMPD2 ZNF638 UBL3 SLC51B ATP6V0D2 UBE3C CREB1
EDRF1 NEMF CREBL2 KIF16B PEX26 GFM2 GOLM1 L3MBTL3 POGK TERF2IP TCEA3 SGPP2 SLC25A46 PXMP4 NKX2-1 PER2 ATP6V1C2 BANP DICER1 ARHGEF28 SLC16A12 YPEL2 PGM2L1 CEP97 PDS5B
CEP70 HEBP2 EPB41L4B ALAS1 KRT26 SYT10 ZNF318 RNF167 NAA16 KCNH4 PURG OR52H1 PNMA1 GABPB2 ULK2 PPM1B ANAPC2 MTRR SCGB1A1 TPGS2 BRD10 C3orf62 ANKRD12 SEPTIN7 ZNF142
ATXN2 SLC25A51 CTCF CABCOCO1 IFT80 UBQLN4 SCRN3 EFCAB14 ACAD11 AK8 TEX15 AMT DZANK1 CCT8L2 ALDH4A1 SETD7 SPAST XTBD1 TAF1 METTL8 VPS13C CFAP68 MRC1 DPP8 OTUD6B
ARHGEF15 TOB1 SLC9A6 GJB6 BRD9 NKD2 KLHL24 ZMAT4 NCK1 TBC1D17 DSTN SIX4 AKIRIN2 LONRF3 TMPRSS2 EMSY DCDC2 FAM234A PHF10 DHX29 COG5 CFAP141 TRAPPC8 ZMYM2 TMEM94
BPTF PRKD2 IFT46 ESRRG SMC4 UBE4A APC PCM1 PCMTD2 GSTK1 CREG1 PRADC1 MARF1 ATP2B1 KAT6B MAPK3 PAK1IP1 KCTD16 RIIAD1 CMTM8 RIC8B DVL3 NAA35 GON4L MEIOSIN
TUBGCP4 NGRN DIXDC1 BTD TXNDC15 SUDS3 ZW10 HAUS1 USP2 TPR RASSF9 RTKN2 SLC30A9 TNPO3 MIMS1 TRPC7 SMC3 KLHL9 TMEM131 MTUS1 LYPD6 SF3B2 NEK1 GXYLT1 PTP4A3
BMPR1B KRR1 KCTD21 NAA60 CLEC9A XPO7 CRLS1 DENND5A NFE2L2 RAC3 TUBGCP6 PRUNE1 VPS13B CCDC28A IFT20 KMT2C RMND5A RSU1 TMEM50B CYP39A1 UBE4B LMBRD2 ABI2 PAPOLG PARP6
MBNL1 TENT4B RFWD3 CTR9 PRSS36 TFRC RPL7 NNT USP48 REV3L CEP120 PPP1R9A CCDC93 FHDC1 ING3 MSL3 MED14 YLPM1 IGIP HLTF ARHGEF38 ANKFN1 AGO4 POLK MAZ
NFATC3 HEATR5B DHRS3 ARHGEF6 PABPC1 C5orf24 THNSL1 PTPN3 S100Z UBA6 VKORC1L1 PON1 LACTB2 VAMP4 CLTC LRRC8B PRDM15 ATXN3 TMEM184C SACK1B CIBAR2 PROM2 FSD2 RBM10 MAP3K5
CYB5R1 BBS9 SLC17A5 RALGAPA1 PNPLA6 MLEC L1CAM PAIP2 GFY PRKAG2 RTN3 KRT23 SLC25A36 NRBP2 BTBD1 HS3ST6 TTC33 PRKAR2B CNKSR2 INMT SMC6 TSPAN2 KPNA1 CD55 PLEKHB1
TSGA13 FAM114A2 RAB4A-AS1 ERMP1 MMGT1 DRGX PRP4K RASGEF1A PPP3CA SPATA18 GRIA1 PCDHA12 CAMSAP3 AKTIP PBRM1 LRRIQ4 CST8 TMEM260 DOC2A TPPP FOXO4 UBE3A ZBTB26 PIAS2 RAD51C
THOC2 RALBP1 GRHPR ZBTB1 NICN1 MIB2 GNG13 CYB5A SEC22C SLC6A15 SIRT4 PRDM10 SRCAP XPNPEP3 TAF4 FER1L5 LRRC74B CSNK2A1 CALCRL DEPDC5 GMFB CASD1 SLAIN2 ZNRF2 ST3GAL6
VIM GSTZ1 SORT1 SMARCC2 UHRF2 RIDA NXT2 PHF3 IRAK1 ARID4A FAM13B MYO5C DCTN4 GIT2 SLC10A5 HSPA4L GALM DMXL1 C1QTNF7 PPFIBP2 SWT1 ATP11C POLR3G PITPNC1 AHCTF1
DNASE1 FNTA ADAM18 MTURN PCNP C2CD2L SCN5A NRDC ZNF397 PIGB TTBK2 IFRD2 ABHD14B GPRIN3 GMCL1 ASB14 EPM2AIP1 GIGYF2 BRD3 ZHX1 EIF4EBP2 SCGB3A2 CCAR1 ARSK RASSF3
HSD17B10 CAB39L ESYT3 RALGAPB PDS5A RFX3 ADRB3 NFAT5 KCNC3 TAF2 HIF1AN KMT2E RASA1 CFAP97 PIK3CA NDC1 TBC1D30 NBR1 ERCC6 FBXO45
